Organism: Homo sapiens
Source: Harmonizome dataset LINCS L1000 CMAP CRISPR Knockout Consensus Signatures
Set type: gene perturbation
Association: gene-gene associations by differential expression of gene A following perturbation of gene B
Measurement: gene expression by L1000 assay

Increased expression (250):
MAP7, TACSTD2, ATF3, CXCL8, RGCC, SGK1, DHRS2, SERPINB2, CD55, CA2, ALOX5AP, CITED2, DNAJC12, SPATS2L, MBD1, TPM4, PPP1R15A, DEFB1, FOSL2, CCNB1IP1, PHACTR2, HSPB8, HBB, KLF6, S100P,
HACD3, B3GNT2, RRS1, CRYAB, IFI27, F2RL1, S100A10, TM4SF1, HSPA1A, NHERF1, AGT, PERP, HSPE1, GUSBP3, HACD1, FABP5, ANXA3, HS2ST1, SLC9D1, RAB11FIP1, KPNA4, GJA1, NMD3, CRK, COG7,
PIGP, HSPA4L, RHOB, RNFT1, GUCY2C, IMPA2, PUF60, SLC27A2, PLK2, POLDIP2, CLDN10, EMX2, SGPP1, RAB32, EXOC5, ABHD4, NAT1, GASK1B, ATP6V1D, ZKSCAN1, TNNT1, NEBL, SPRR3, PPP2CB, DUSP1,
CCN2, REEP5, TRH, NREP, CRIP1, S100A11, IL1R2, WIPI1, MBOAT7, GAB2, CXCL2, MPO, CST1, KRT18, ALDH3B1, NPR3, PMAIP1, DCLRE1C, EFNA1, DUSP10, GPR65, PTP4A1, PFKP, HOPX, TRAM1,
YIPF5, GLIPR1, KLF4, PRPF18, OLR1, TNFAIP3, KYNU, MLLT11, CXCL1, INHBA, TPD52L1, CAMK2N1, ACTA2, SPON1, PALLD, MS4A6A, RSL1D1, MTUS1, SLC31A2, FDX1, MYOF, NR4A2, IL32, MVP, SKAP2,
OXA1L, MNAT1, PTER, MARCHF7, RMND1, SNCA, H2AC25, ATP8B4, ELL2, RHOF, SIK1, HBD, ABLIM1, SLC38A1, LCN2, CPD, MGAT4A, IL10RB, HSPD1, MAP1LC3B, PLAUR, TNFSF10, NRCAM, CCL14, CTTN,
NFKBIA, SCNN1A, MAFF, MED6, EVI2A, PDHX, CSTA, MRPL33, SMPDL3A, DAB2, PNO1, ZMAT3, ZYX, CUX1, CADM1, KLK10, ZFP36, TARBP1, SLC2A3, ATP5F1C, GLRX3, MAMLD1, CYC1, CHPT1, SLC2A5,
PRNP, PITX1, ADAM10, SLC7A11, ARL1, SLC25A46, PRKCH, RND1, RBMS1, PTGER4, ECM1, PDLIM2, CORO1A, S100A8, HDGFL3, ANKRD28, TESC, GNA13, ERMP1, TCIM, HMOX1, ID2, HPGDS, CLNS1A, IL18,
KHDRBS3, SORL1, ACP1, MRPL18, NPIPB3, BCL6, TSPAN1, CHMP1B, SCEL, SCAMP1, RIT1, ZBTB35, RAB5IF, NAB1, APEX1, SOX4, MSLN, HBEGF, BCL3, MAP3K2, TFEC, SERPINB1, CEMIP, GYPC, FHL2,
IFNGR1, SEMA3B, LGALS2, TMEM230, CREM, NIP7, CLDN7, SNAPC1, RPP14, ANXA2P2, NNMT, NEU1, GTF3C3, RBM7, C1QBP, PSMA3, TENT5A, MYRF, MRPS28, TSC22D1, TNFRSF10B, MAGEA1, ACAA1, TMEM176B, LY86

Decreased expression (250):
CYP1B1 OLFM4 ADH1B CRABP1 WDR7 CDH3 DCLK1 CHRDL1 CXCL14 OLFM1 FIS1 SDC1 STEAP3 MDK MMP9 TMSB15A FADS1 DPYD CAV1 HNRNPL CDC20 CDH1 IDO1 CHI3L1 ITPR3
ISYNA1 AGR2 MYH11 JCHAIN CNN3 PFKL APOB TSPAN4 SRC FASN NUDT11 ARNT2 PPP1R1A TIMM22 POU2AF1 ZNF532 DEGS1 MAOA PLK1 CIAO3 SERPING1 CCNF PTP4A2 FGFR3 PLAAT4
PID1 ZNF423 SYNM FBLN1 SPINK1 RGL1 TXNIP GAPDH GSPT2 IGFBP5 SIDT2 HMGB2 FOXM1 SMC1A ELOVL6 ADIRF PENK LEPR CHST2 NANOG NFIB ROBO1 CD40 RTN1 RAPSN
HNRNPH1 HMGB1 SDC3 S100A4 NT5E IL7R DLX5 VTCN1 SOX11 SNRNP40 ABCF1 FABP1 IL17RB LGR5 C1R CD38 THBS1 RAC1 SSBP2 REG1B REG3A F12 G0S2 IKZF1 CASP2
INSIG1 TXLNA FAM3C ALB EIF5A HSD17B2 ENO2 STT3A CCL8 GUSB CDKN1B CDK14 TRMT5 NELL2 LINC00339 NPY1R CFH PBX3 JAG2 TARDBP GYG2 EMP3 TCL1B IGFBP6 SV2C
LDOC1 SH3BGRL REG1A TBC1D9 ATP6V0A1 VAMP1 PRKCB XIC LPAR1 TRIB2 MANSC1 TBCD INA NEFH LUC7L3 TECR DEFA6 ALDH7A1 E2F2 RNASE1 ZNF589 RXRA HLA-DOB NLGN4X MELK
SKIC2 DCXR ZBTB18 IQSEC1 SOCS2 KIF18B IFNGR2 CRLF1 CD79A PTMA TMC5 SLAMF7 NTRK2 GPC3 KAT2B HMGCS1 CLIC2 NARF OGN RBM34 KRT15 CBX5 USP7 GBA1LP S100A6
SEMA3C PLIN1 ADH1C NUTF2 DEPP1 MTR ADIPOQ SFRP1 NTS KIF20A CYP27B1 C14orf132 PRKAR2B KCNJ2 ST6GAL1 TDRD12 DHFR DCT LYN HADHA TAPBP TMEM158 ALDH1A3 COMP ADO
DEK COL14A1 ZFP36L1 SLC5A6 NOTCH3 TMEM255A KCND3 LIN28A PRRC2A RAB38 AEBP1 TNC LSS NDUFA6 DEFA5 PRKAR1A KDM1A PIMREG SLC38A4 DDAH1 SCGB1D2 TP53 NAP1L3 HELLS WDTC1
HMGN5 PRODH CD320 HMGN2 PF4 MXRA8 AZGP1 OPHN1 CLC MCM7 LDB2 CDCP1 SLC29A1 UBA1 PMEL SREBF2 APOL1 COPG1 PRKDC PPP1R7 NES CYP51A1 C4BPA ITIH1 KPNA6

Gene list: PTGDS
prostaglandin D2 synthase 21kDa (brain). The protein encoded by this gene is a glutathione-independent prostaglandin D synthase that catalyzes the conversion of prostaglandin H2 (PGH2) to postaglandin D2 (PGD2). PGD2 functions as a neuromodulator as well as a trophic factor in the central nervous system. PGD2 is also involved in smooth muscle contraction/relaxation and is a potent inhibitor of platelet aggregation. This gene is preferentially expressed in brain. Studies with transgenic mice overexpressing this gene suggest that this gene may be also involved in the regulation of non-rapid eye movement sleep. [provided by RefSeq, Jul 2008] (NCBI Entrez Gene Database, 5730)
Link: https://ncbi.nlm.nih.gov/gene/5730
